GSE139427 2 V 1 IBRUTINIB MOUSE
Mus musculus, Enrichr library RummaGEO DrugPerturbations 2025

Study: GSE139427
Set type: genes differentially expressed after treatment with a drug or compound
Resource: https://rummageo.com/

Up-regulated or higher (294):
Tlr7, Ankrd10, Far1, Neil3, Tia1, Scai, Tlr4, Xrn1, Trpm7, Spef2, Prpf38b, Tet2, Igip, Ptprb, Srsf1, Rictor, Smarca5, Iws1, Mpo, Dpep1, Tmem239, Mlph, Bspry, Mpp3, Paxbp1,
Rasa2, Ptprr, Abcc9, Foxn2, Pde3a, Pik3c2a, Syt11, Agmo, Fam13b, Ranbp3l, Ythdc1, Slc20a1, Ccnl1, Luc7l2, Zfp488, Etnk1, Dph6, Hpgd, Copb1, Ago3, CYP4F22, Htr3b, Bclaf1, Zfp638, Ttll4,
Map4k5, Adgrf5, Pmepa1, Myo6, Mycbp2, Hnrnpa3, Gabpb2, Chuk, Oaz2, Akap8, Cdc14a, Stag3, Mospd2, Ubn2, Ssr1, Arhgap6, Ccdc82, Prrc2c, Ccdc50, Ppp1r12a, Wdfy1, Slc6a18, Syne2, Mysm1, Or9a2,
Arhgap29, Ophn1, Dmxl2, Snrnp48, Stag2, Slc7a13, Sfpq, Nol10, Mpzl1, Dennd5b, Drc12, Rps6ka3, Gnai3, Tra2a, Reps2, Enpp6, Gapvd1, Evi5, Mrc1, Atp7b, Susd1, Prpf39, Or4q3, Hnrnph1, Thoc2,
Phc3, Smc5, Spdya, Ahctf1, Zdhhc21, Ube2v2, Myo9a, Ddx3x, Nktr, Smg1, Dffb, Or4p4, Fam107a, Zbtb11, Dimt1, Bbx, Rbbp8, Tmpo, Taf1d, Ccdc194, Adam10, Bank1, Pcf11, Kcnrg, Pnisr,
Mtf2, Dock9, Srek1, Dock7, Slc30a4, Ptpn12, Anks4b, Itsn2, Srsf5, Col6a6, Tut7, Rbm5, Egfr, Vcam1, Hnrnpu, Adgrg4, Nudcd1, Spic, Nopchap1, Sp3, Erbin, Dock4, Mob3c, Srsf11, Mkx,
Ddx17, Pign, Mtx3, Cpa6, Mtcp1, Dzip3, Or10s1, Lrrc34, H2ac1, Rpl10, Gxylt1, Jmjd1c, Avl9, Zcchc7, Klf8, Bhmt, Ttbk2, Safb2, Marchf7, Appl1, Ddr2, Slc25a18, Clk4, Gata1, Zfp280c,
Eea1, Kdm5a, Cacna2d4, Scn7a, Kmt2c, Atr, Pnn, Prpf4b, Usp37, Rbm39, Samd11, Son, F13a1, Rbm25, Lrif1, Nfat5, Ccr4, Cd2ap, Ubtfl1, Sbf2, Dnajc13, Ddit4, Tmem72, Trat1, Catspere1,
Tbc1d23, Birc6, Or52d1, Dgkh, Srrm1, Krit1, Cd46, Prex2, Mdn1, St6galnac3, Mdm4, Fmn1, Cav2, Sptan1, Camsap2, Smim38, Adamts1, Tbk1, Tug1, Or52h1, Srsf7, Hnrnpf, Kdm7a, KIAA0408, Plekhg1,
Gldn, Spem3, Ssb, Zfp329, Macf1, Yes1, Rsrc2, Abca9, Vcan, Vsig2, Tank, Or2h2, Map1a, Ubr1, Slc35a3, Ptbp2, Slc24a1, Rab30, Cltc, Afdn, Srsf10, Xiap, Med13, Tasor, Ccnt1,
Tnfrsf13c, Chd2, Dnah6, Klhl4, Ogt, Ms4a4a, Ahnak, Klf6, Atp11c, Elf5, Hdgfl3, Ap4e1, Slc4a7, Mbtd1, Cpd, Smchd1, Acot12, Cyp4x1, Thoc1, Megf9, Or2d2, Taf1, Rad51ap1, Tmx3, Tardbp,
Itga1, Usp7, Slc25a43, Mga, Lrrfip1, Agps, Vps13b, C1s1, Hook3, ZNF397, Baz2b, Pank3, Smim40, Xpo4, Exd1, Nostrin, Sycp1, Xrcc3, Gjc3

Down-regulated or lower (802):
2510039O18Rik, Aamp, Aar2, Aarsd1, Abca2, Abcb6, Abcb8, Abcd1, Abhd16a, Abhd17a, Abhd8, Acbd6, Actl6a, Actr1a, Actr1b, Adamtsl5, Adipor1, Adprh, Adrb1, Adrm1, Adss1, Afmid, Agap3, Agpat1, Agtrap,
Akr7a5, Akt1, Akt1s1, Akt2, Aldoa, Alg3, Alkbh6, Amfr, Ank, Ano8, Antkmt, Ap1m1, Ap2a1, Ap2a2, Ap2m1, Ap5s1, Apeh, Aph1a, Arf1, Arf5, Arhgap44, Arl2, Arl6ip4, Aspscr1, Atg9a,
Atmin, Atn1, Atp2a1, Atp6v0a1, Atrip, Aurkaip1, Aven, B3gat3, Babam1, Babam2, Bad, Bag6, Banf1, Bbln, Bckdha, Bcl7b, Bola1, Borcs5, Borcs6, Brinp1, Bsdc1, Btbd2, Btbd6, C1qtnf12, C2cd2l,
C8g, Ca11, Cacng3, Cadm4, Calm3, Camta2, Cpb1, Card19, Carm1, Cars2, Ccdc184, Ccdc22, Ccdc91, Ccdc97, Ccnd3, Ccndbp1, Ccnq, Cdc34, Cdc37, Cdc42bpg, Cdh22, Cdk16, Cdk2ap1, Cdk2ap2, Cdk5,
Cdk5r2, Cdk5rap3, Cel, Cela1, Cela2a, Cenpb, Cep170b, Cfap119, Cfap68, Chchd6, Chmp6, Ciao2b, Cited1, Clic6, Cln6, Clpp, Clps, Clptm1, Clstn1, Clu, Cmtm8, Cnot8, Cntn6, Coch, Cog1,
Cog8, Commd5, Comt, Cope, Cops7a, Cops8, Copz2, Cox18, Cox6a1, Cox8a, Cpa1, Creld1, Csnk1g2, Csnk2b, Ctbp1, Ctdnep1, Ctdsp1, Ctrl, Cuedc2, Cuta, Cxxc5, Cyth2, Dab1, Dad1, Dapk3,
Dazap1, Dcakd, Dctn1, Dctn2, Dctn3, Dcxr, Ddr1, Ddx49, Decr2, Def8, Derl1, Dexi, Dhdds, Dhps, Dhrs7b, Dmbt1, Dmwd, Dnajb12, Dnal4, Dnpep, Dohh, Dolk, Drap1, Dtnbp1, Dus1l,
Dusp28, Dvl3, Dyrk1b, Edf1, Eef2, Eif3b, Eif3f, Eif3k, Eif5a, Elob, Emc10, Emc3, Entrep3, Epdr1, Epn1, Eps8, Eps8l1, Eral1, Ergic1, Eri3, Evi5l, Exoc8, Exosc4, Extl3, Faap20,
Fam171a2, Fam234a, Fam234b, Fam50b, Fam78a, Fastk, Fbrsl1, Fbxl16, Fbxw4, Fbxw5, Fbxw8, Fdx2, Fibp, Fkbp4, Fkbp8, Fkrp, Flot1, Flot2, Flywch1, Fndc4, Fntb, Foxj2, Frat1, Frmpd4, Fto,
Furin, Fut9, Fuz, Fzr1, G6pc3, Gaa, Gapdh, Gata4, Get3, Get4, Gfra4, Gfus, Gga1, Ghdc, Gipc1, Glra2, Glrx5, Gltp, Gmppa, Gna11, Gna12, Gnas, Gnb2, Gnl1, Gorasp1,
Gorasp2, Gp2, Gpaa1, Gpc1, Gpr108, Gpr137, Gps1, Gpx3, Greb1, Grhpr, Grin2b, Grin2d, Grm3, Gsk3a, Gtf3a, Gtpbp3, Guk1, H1f2, H2ac19, H3c13, H6pd, Hacl2, Hcfc1r1, Hcn2, Hes6,
Hgs, Higd2a, Hk1, Hmbs, Hmg20b, Hmga1, Hmgcl, Hnrnpa0, Hoxb7, Hoxc5, Hras, Hrh3, Hs6st3, Hsd17b7, Hsd17b8, Hsdl1, Hspbp1, Ifrd2, Imp3, Ilf2, Ino80b, Insyn1, Ints1, Ints15, Ipo4,
Iqsec1, Irf2bp1, Irx1, Iscu, Itfg2, Jagn1, Jmjd7, Josd2, Kank2, Katnb1, Kcnh2, Kcnj11, Kcnk12, Kcns2, Kctd16, Kctd2, Kdelr1, Khsrp, Klc2, Klc4, Klhdc3, Krtcap2, Kxd1, L3hypdh, Lad1,
Lamtor1, Lamtor4, Lancl1, Lars2, Ldha, Limk2, Lingo1, Lipt2, Llgl2, Lman2, Lmf1, Lrfn3, Lrp10, Lrrn2, Lsm4, Lynx1, Lypla2, Mad2l2, Maea, Maf1, Map1lc3b, Map2k2, Map2k7, Map3k10, Map3k21,
Mapre3, Marchf9, Mark4, Mbd3, Mccc1, Mcrip1, Mcrs1, Mcur1, Meak7, Med16, Med27, Med9, Megf8, Metrn, Mfhas1, Mgat4b, Mier2, Mif, Mlf2, Mllt1, Mmp24, Mob2, Mocs3, Mon1a, Mospd3,
Mpnd, Mpst, Mpv17l2, Mri1, Mrpl10, Mrpl34, Mrpl36, Mrpl38, Mrpl4, Mrpl43, Mrpl54, Mrpl57, Mrps12, Mrps26, Mrps34, Msto1, Mta1, Mtcl3, Mtfr1l, Mvb12b, Mvk, Mxi1, Naa10, Nabp2, Nacc1,
Nacc2, Naif1, Napa, Naprt, Nat9, Naxe, Ncaph2, Ncbp2as2, Ncdn, Ncln, Ncstn, Ndufa11, Ndufs7, Necab2, Nelfb, Nenf, Neurl2, Neurl4, Nfic, Nfkbib, Nicn1, Nit1, Nkiras2, Nkx2-5, Nme3,
Nme5, Nop53, Nosip, Npepl1, Npffr1, Nppa, Nr2f6, Nrsn1, Nrtn, Nt5dc2, Nubp1, Nubp2, Nudc, Nudt14, Nudt22, Orai3, Ormdl3, Otub1, Oxa1l, Pabir1, Paqr4, Paqr7, Pard6a, pc, Pcbp1,
Pcbp4, Pcdh8, Pcp4, Pcsk1n, Pctp, Pcyt2, Pde6d, Pdia2, Pdk3, Pebp1, Pef1, Pepd, Pex11b, Pex16, Pex19, Pex5, Pex6, Pgap2, Pgap3, Pgls, Pgp, Pgs1, Phb2, Phospho1, Phpt1,
Pias4, Pigq, Pin1, Pip4k2c, Pitpnm1, Pkm, Pla2g12a, Plac9, Pnkd, Pnlip, Pnliprp1, Pnpla2, Pnpo, Podn, Podxl2, Pofut2, Pold2, Polg, Poll, Polr2f, Polr2l, Pomgnt1, Ppdpf, Ppm1j, Ppp1ca,
Ppp1r16a, Ppp1r37, Ppp2r2b, Ppp2r5b, Ppp5c, Ppp6r1, Ppt2, Prcc, Prdx5, Prkaca, Prmt7, Prrc2a, Psenen, Pskh1, Psmb3, Psmb4, Psmb5, Psmb6, Psmc4, Psmd3, Psmd4, Ptdss2, Ptges2, Ptov1, Ptp4a3,
Puf60, Pycr2, Pycr3, Qars1, Qdpr, R3hdm2, R3hdm4, Rab11b, Rab11fip5, Rab1b, Rab6b, Rabac1, Rabggta, Rabl6, Rad23a, Rbfa, Rbm42, Rcc1l, Rcsd1, Repin1, Rfng, Rfx4, Rgmb, Rgp1, Rhbdd3,
Rhobtb2, Rnase1, Rnaseh2c, Rnasek, Rnf10, Rnf126, Rnf166, Rnf167, Rnf187, Rnf220, Rnf5, Rnpepl1, Rogdi, Romo1, Rpe65, Rpl10l, Rpl11, Rplp0, Rps2, Rps27a, Rpusd1, Rpusd3, Rraga, Rtca, Rusc1,
Rxrb, Sac3d1, Sall3, Sap30l, Sars2, Scaf1, Scamp4, Scamp5, Scand1, Scap, Scrib, Scyl1, Sdhaf1, Selenoh, Selenoo, Sephs2, Serpini2, Sertm1, Sf3a2, Sf3b2, Sf3b5, Sfr1, Sgta, Sh2b1, Shmt2,
Slc12a4, Dda1, Slc25a10, Slc25a35, Slc25a39, Slc27a4, Slc32a1, Slc33a2, Slc35a4, Slc35h1, Slc38a10, Slc39a13, Slc39a3, Slc46a1, Slc52a2, Slc61a1, Slitrk1, Smap2, Smarca4, Smarcd1, Smarcd3, Smdt1, Smim1, Snap25, Snap47,
Snapc2, Snrpa, Snrpb, Snx17, Snx21, Sorcs1, Sox2, Sox21, Spata24, Sphk2, Spint2, Spns1, Sppl2b, Spryd3, Spsb3, Srebf2, Srf, Srprb, Ssbp3, St6galnac4, St6galnac6, St8sia3, St8sia5, Stk11, Stmn3,
Strn4, Stub1, Sun2, Supt7l, Surf4, Svbp, Sycn, Sympk, Syngr1, Syngr2, Sys1, Syt1, Syt4, Syvn1, Szrd1, Tacr1, Taf6, Taldo1, Tbc1d20, Tbc1d22a, Tbc1d9b, Tbcb, Tbcc, Tbl3, Tcf15,
Tcta, Tesc, Tesk1, Tex264, Tfeb, Tff2, Tg, Thap11, Thap7, Them6, Thop1, Timm13, Timm17b, Tle5, Tm2d2, Tmco4, Tmed4, Tmed9, Tmem109, Tmem115, Tmem129, Tmem134, Tmem147, Tmem160, Tmem192,
Tmem203, Tmem205, Tmem214, Tmem222, Tmem223, Tmem248, Tmem250, Tmem259, Tmem276, Tmem53, Tmem70, Tmub1, Tnk2, Tom1, Tomm40, Tpcn1, Tpgs1, Tpi1, Trappc1, Trex1, Trim28, Trim8, Trim9, Trip6, Trmt1,
Trnau1ap, Trnp1, Trpc4ap, Tsc2, Tsc22d4, Tsen34, Ttc38, Ttc7, Ttc7b, Tuba1b, Txndc15, Tysnd1, Tyw2, U2af1l4, Ubac2, Ubap2, Ube2l3, Ube2m, Ube2o, Ube2ql1, Ube2r2, Ube2s, Ube2v1, Ube3b, Ubl3,
Ubl7, Ubxn6, Ucp2, Ufc1, Ufsp1, Usf2, Usp20, Usp5, Vamp2, Vegfb, Vps25, Vps28, Vps9d1, Vrk3, Vwa7, Wbp2, Wdr18, Wdr41, Wdr83, Wdr83os, Wdtc1, Wipi2, Wrap73, Wsb2, Wtip,
Xrcc1, Yif1a, Yif1b, Yipf3, Ykt6, Zbtb17, Zbtb42, Zc3h12a, Zc3h7b, Zdhhc7, Zdhhc8, Zfand3, Zfp219, Zfp428, Zfp523, Zfp628, Zfp687, Zfp768, Zfp771, Zfp775, Zfp787, Zfpm1, Zmiz2, ZNF358, ZNF444,
Znhit1, Znhit2
